# Muscular Dystrophy C0026850 mouse GSE2507 sample 232

Organism: Mus musculus
Source: Enrichr library Disease Perturbations from GEO
Set type: genes differentially expressed in disease samples or models against controls
Resource: http://www.ncbi.nlm.nih.gov/geo/

Up-regulated or higher (271):
Ppp3ca, Slc25a4, Srsf6, Pgk1, Sptssa, Rpl5, Gstm1, Ocel1, Sdhc, Dcn, Gja1, Gm11847, Atp6v1g1, GM19491, Atp5f1c, Ank1, Fh1, Dnaaf10, Ptp4a2, Polr2c, Ube2r2, Cavin3, Pno1, Hadhb, Myl1,
Sumo3, Nppa, Xpr1, Ss18, Gm2897, Actc1, Ccng1, Isca1, Psme1, Rnf141, Myadm, Me1, Itm2b, Kmt2e, Casq1, Acaa2, Rpl41, Jund, Tnpo3, Slc12a2, Adss1, Eif3j1, Hspa8, Aco2, Bcl6,
Tmed7, Rflnb, Cbfb, Cisd1, Sgcg, Cs, Paip2, Ndufab1, Cd93, Ces1d, App, Yipf4, Snx3, Hspd1, Eng, Hnrnph1, Gdi1, Pfn2, Dnttip2, Ahcyl1, Dnaja1, Akirin2, Egln1, Svil, Rab18,
Uqcrc2, Rdx, Rad21, Zfp36l1, Rpl22l1, Sumo1, Rsrp1, Ubl3, Atxn2, Coq9, Atp2a2, Zmynd11, Tmem165, Lpin1, Aifm1, Rsph3b, Tab2, Cox6a1, Reep5, Cpe, GM19558, Gm6570, Arl5a, Alad, Fhl1,
Tfpi, Polr2l, Lias, Arglu1, Srsf2, Pdk4, Npc1, C78339, Tmod3, Sh3bgrl, Capn7, Kansl2, B2m, Dstn, Lamtor3, Rtn4, Surf4, Prkar1a, Acta1, Tmem119, Abracl, Etfa, Macf1, Kitl, Fnta,
Gm12693, Rab5a, Abce1, Gpi1, Qki, Csf1, Tnnt2, Mtx2, Pum2, Csde1, Cpne1, Cul3, Mtch2, Laptm4a, Nudt4, Cycs, Col15a1, Prnp, Rps10, Marchf6, Zfand6, Ryr2, Dynll1, Cdh2, Dek,
Nrp1, Mrpl18, Sec16a, Bysl, Mpc2, Rac1, Btbd1, Smyd1, Acta2, Atp2a1, Oxct1, Gm14326, Kpna2, Psma3, Selenot, Rpl23a, Amd2, Serping1, Ivns1abp, Prdx1, Ldha, Esd, Gng5, Tcf4, Tnni3,
Uqcrb, Cast, Ca3, Ppid, Vcp, Mef2d, Rps28, Uhmk1, Dmpk, Sdhd, Snrpb, Tnnc2, Gas1, Eif3m, Atp1b3, Psmd12, Csnk1a1, H2-T11-ps, Chchd3, Ndufa5, Ndufs2, Psmc6, Ptp4a1, Sucla2, Glrx3,
Suclg2, Postn, Ccn2, Arl1, Rps3, Atp5f1a, Ift81, Hspa9, Ubb, Rps24, Spop, Gnas, Hadh, Lpl, Cavin2, Vcl, Hnrnpa2b1, Lum, Irf9, Myh1, Cox6c, Eno3, Dipk2a, Retreg1, Phtf2,
Hmgn1, 2610042L04Rik, Ogn, Ndufs1, Ndufb5, Cox17, Tpt1, Slmap, Zfand5, Myh4, Myl2, Amfr, H2-L, Ywhag, Pabpc1, Mrfap1, Gm15772, Lmo7, Isoc1, Nek7, Lamp1, Vbp1, Gbp7, Calm2, Oga,
Septin7, Pdha1, Pnrc2, Clip4, Chchd10, Lamp2, Stk40, Myh6, Pptc7, Top1, Wnk1, Zranb2, Isca2, Cd164, Chd4, Ly6a, Brox, Pvalb, Psma7, Sypl1, Dld

Down-regulated or lower (329):
Strap, Rpl7a, Sod1, Mrpl52, Tfb2m, Vti1b, Cyfip2, Rab11b, Rpl3, Scp2, Acot7, Rnf10, Ndufb6, Idh3g, Tango2, Ap4s1, Rps27rt, Art3, Ubc, Spag7, Pkm, Pkig, Gm10221, Tomm5, Gapdh,
Kdelr1, Rps26, Bud31, Coq7, Mdh2, Tle5, Ndufb7, Arhgdia, Aamp, Adcy6, Gpc1, Fto, Tie1, Rps18-ps6, Fkbp8, Fkbp4, Cfl2, Rack1, Hba-a1, Ephx2, Nedd1, Trappc2l, Dynlrb1, Timm13, Rpsa-ps10,
Eef1a2, Bsg, Cst3, Rps7, Cox7b, Ilrun, Mprip, Hbb-b2, Dbi, Etfb, Ifi211, Cops6, Rpl19, Fxyd1, Decr1, Polr2f, Socs2, Twf2, Ndufb8, Cox8b, Pxmp2, Tuba1c, Rpl36, Timm8b, Rpl27a,
Hsd17b10, Rabac1, Uqcr11, Hopx, Ndufv3, H2af-ps2, Echs1, Hrc, Atp5if1, Mfge8, Rbbp4, Pdrg1, Atp5po, Cox7c, Cd63, Aqp1, Inpp5a, Slc25a11, Mrps7, Sspn, Hint1, Crip2, Ankrd1, Gcsh, Gatd3a,
Tuba1b, Bri3, Ndufb10, Mapkapk2, Pam, Schip1, Ndufa2, Rpl37a, Abcd3, Tsen34, Rps27a, Nudt19, Mgst1, Rpl13, Nppb, Rpl27a-ps4, Cd59a, Elob, Sprr1b, Alas1, Tspan7, Rps2, Ndufb11, Abcf1, Atp6v0c,
Aplp2, Atxn10, Rplp0, Skp1, Ldb3, Ndrg2, Ndufa11, Pcbp2, Fkbp2, Ablim1, Arln, Arl2bp, Atp6v1d, Dlst, Uqcrh, Phpt1, Gabarap, Cryab, Rpl21, Fabp3, Sqstm1, Plekhb2, Fhl2, Tpi1, Uqcrq,
Dyrk1a, Nomo1, Rps19, Smpd1, Atp5mj, Mrpl51, Eif3c, Grcc10, Ech1, Ndufa6, Atp5pf, Slc2a4, Sdha, Ccnd2, Rps23, Ivd, Rela, Hspb2, Rps15a, Coa3, Pttg1, Ndufa3, Ak1, Myh14, Flot1,
Timm17a, Gaa, Crat, Rpl10a, Higd2a, Park7, Rpl6, Nop10, C3, Tmem205, Smdt1, Aldh2, Rpl7, Nutf2, Ube2n, Rnaset2a, Mt1, Ybx1, Psmb2, Mrps21, Maged1, Pcp4l1, Stmp1, Clptm1, Mir686,
Idh2, Rab6a, Ndrg4, Pygm, Igkv6-23, Micos10, Capzb, Aldoa, Ubl5, Rpl37, Eef1a1, AI506816, Cdh13, S100a1, Phyh, Tex261, Ppia, Lyz2, Gsn, Josd2, Ndufa13, Ifitm3, B4galt1, Wdr83os, Ptp4a3,
Sun2, Lgals1, Serpinh1, Dynll2, Rps11, Coq10a, Capns1, Snrpd2, Ndufs5, Cct7, Atp1a2, Rbm38, Pde4dip, Ddb1, Eif4a2, Atp1a1, Cox7a1, Map1lc3a, Tnnc1, Naxe, Ctsd, Atp5k-ps1, Pnpla2, Eef2, Uqcr10,
Mybpc3, Nrap, Ubtf, Syngr2, Bag3, Rps6, Des, Ly6c1, Fem1a, Mgst3, Napa, Ptgds, Mrps34, Actb, Anxa6, Pkia, Ldhb, Atp5f1e, Rnasek, Cox7a2, Psma6, Fth1, Eif1, Ndufv1, Rps3a1,
Rxrb, Rrad, Sgta, Stom, Acyp2, Rpl8, Gsto1, Pdhb, Atox1, Eif4a3, Lgals4, Pfdn6, Myl3, Ndufc1, Cltc, Ltbp4, Eif3k, Txnip, Myom1, Znhit1, Ndufa8, Rplp1, Ndufb9, Pdia3, Ndufa7,
Rps16-ps2, Mgp, Myl12a, Pfkm, Slc25a20, Mrpl23, Pip4k2c, Ss18l2, Cox6a2, Rpl34, Pgam2, Atp5mk, Nnt, Cd81, Morf4l1, Dscaml1, Dync1h1, Mrpl12, Ndufb3, Sec61g, H2bc4, Hspb8, Csrp3, Arf1, Cog6,
Myh7, Edf1, Mrpl4, Cox5b

Study: GSE2507
